# AK1

Organism: Homo sapiens
Source: CM4AI KOLF21J CRISPRi Gene Perturbation Atlas, Harmonizome

Up-regulated genes (191):
CA9, MRPL22, APOC4, JAZF1, DNMT3B, TAS2R38, RALY, BMPR2, CASP4, GJB1, PTGER1, LOC124901449, KLHL11, ERLN, NOTCH2NLB, B3GNT6, GFRAL, CSK, CLEC19A, CLEC12A, GPR151, SLC46A3, ACSM4, ZAP70, FAM25G,
KCNN4, LTK, LRRC45, SMIM5, PRB1, LYZL6, CSF3R, R3HDML, GCGR, SKOR1, CTTNBP2NL, MPZL2, TNNI2, ATXN2, PGBDF, LPA, CBY2, OXGR1, CH25H, RSPH4A, H3-7, MUC13, ADAMDEC1, KCNK9, PRR18,
VN1R2, ARHGAP6, SNX12, SUPT20HL1, GYPB, PARVB, TTC24, PDZRN4, ZNF443, IHH, AXL, MYH4, HOPX, FGF16, CFHR3, PROM1, ACKR2, SLC13A2, MARVELD3, SLFN12L, TPM1, ZNF697, PRR4, VSTM1, C1QL2,
PSKH2, CACNA1S, REP15, PDCL3, INSYN1, NCSTN, MMGT1, H3-5, DNASE2B, SCGN, CRYBB2, ASB15, MYO3B, SRPK3, UBXN7, ANXA13, MS4A7, GSC, C7, EPB41, HLA-DPA1, S100B, IL2RA, DNASE1L2, CMPK2,
LGALS7B, RFPL1, CAMSAP1, TAS2R13, SLC22A16, BIRC7, SFRP4, SRARP, PKIG, HMX1, IL10RB, LIG4, IL17B, TNFSF4, LRG1, P2RY8, PPL, NDUFS6, GSTA1, TSPAN8, TEX13C, MTA2, EPHX4, MAP3K7CL, SERPINA10,
TLR10, GLYAT, OR6F1, TRPC5OS, SCNN1D, PIWIL1, RBPMS, GALR2, TAT, CFAP95, H2BW1, TMPRSS15, CDK16, MINAR2, PRSS41, KCNT1, NPBWR1, ACTN3, GSG1L, ANXA4, MYH1, CEP290, SLC35F5, GABRA4, QNG1,
FOXC1, GSTM5, FCN1, SPATA31G1, KIF15, L3MBTL4, GOLGA8T, NTNG1, GOLGA8M, EDNRA, GC, DCAF8L2, RAB30, OR1D2, C3orf22, RPAP1, PATE2, HBZ, FOXI2, ANO3, SAMD5, G6PC1, AP5M1, SLC28A3, ESX1,
KLK6, ADH1A, CFAP99, ROPN1, TRPM8, PRG4, AGER, FAM177B, NCR3, SVOP, TNFSF8, CYB5R2, ITK, PPP1R3G, SAMD11, BLVRA
